Gene set: CPC015 MCF7 6H-carprofen-10.0
Species: Homo sapiens
Database: Enrichr library LINCS L1000 Chem Pert
Set type: genes differentially expressed after treatment with a drug or compound
Resource: https://clue.io/

Up-regulated or higher (8):
DMP1, ANGEL2, PLEKHH3, FKBP1A, ZSCAN18, TRPM3, ENSA, CPOX

Down-regulated or lower (6):
- NMT1 (N-myristoyltransferase 1)
- ETF1 (eukaryotic translation termination factor 1)
- AGL (amylo-alpha-1,6-glucosidase and 4-alpha-glucanotransferase)
- DEPDC1 (DEP domain containing 1)
- ASIC2 (acid sensing ion channel subunit 2)
- CACYBP (calcyclin binding protein)
